Experiment: IRF9 OE HUMAN GSE50002 CREEDSID GENE 1661 DOWN
Species: Homo sapiens
Database: ChEA3 benchmark signatures
Content: genes that go down after a single transcription factor is knocked out, knocked down or overexpressed (GEO study)

Genes (254):
ABRAXAS1, ACSL3, ADAMTS9, AGPS, AK1, ANP32E, AP4E1, AP5M1, AQP11, ARHGAP5, ARHGEF12, ATAD5, BBS12, BBS4, BNIP3, BRCA1, BST2, C1GALT1C1, CAAP1, CABLES2, CAVIN2, CCDC18, CCN2, CCNE2, CCNF,
CD52, CDC25C, CDC7, CDCA5, CDKL5, CENPE, CENPF, CENPK, CENPP, CENPQ, CENPW, CEP192, CFAP69, CHORDC1, CHPT1, CIART, CITED1, CLCA1, CLDN9, CLYBL, CPAP, CPS1, CRIPTO, CRY1, CTH,
DDIAS, DDX60, DEPDC1, DGKE, DHRS7, DLGAP5, DMRTA1, DNAJC22, DSCC1, DTX3L, DUSP10, DUSP6, DYNC2I1, EID1, EID3, EIF2AK2, ERO1A, ESCO2, ETAA1, ETV4, ETV5, EXOG, FAM171B, FCF1, FGB,
FOLH1, FRMD5, FZD4, G2E3, GADD45A, GALM, GBP2, GBP3, GBP7, GDPD1, GHR, GINS1, GON4L, GPT2, GZF1, H2BC4, HASPIN, HAUS6, HELLS, HELZ2, HERC6, HIGD1A, HMGN5, HMMR, HOXA1,
HOXB13, HSF2, ID1, IFI27, IFI44, IFIT1, IFIT3, IFITM3, IFNA13, IFT74, IFT80, IRF9, IRGM, ISG15, KBTBD4, KGD4, KIF18A, KIF20B, KNL1, LCN2, LGALS3BP, LONRF3, LRRCC1, LSM5, MAGI3,
MAP2, MBLAC2, MGA, MIR186, MIR19A, MIR491, MIS18BP1, MITD1, MLIP, MLLT11, MNDA, MRPL47, MSH6, MX2, MYBL1, NABP1, NCAPG, NDUFB2, NEDD9, NR1H5P, NUAK1, NUSAP1, OAS2, OAS3, ODF2L,
OPN3, OPN5, ORM1, OTUD1, P4HA2, PALS1, PARP14, PDCD10, PDK1, PFKFB3, PFKP, PITPNC1, PJVK, PKP2, PLOD2, PNPT1, POLA1, POLR3F, PPP2R5A, PRKAA2, PRKAR2B, PROM2, PRSS35, PTCD3, PTPN22,
PWWP3B, QTMAN, RAD54L2, RASSF4, RBBP8, RBM43, RBPMS2, RFESD, RIF1, RIGI, RIOK1, RND3, RNF121, RNF125, RNF213, RNF24, RNY1, RPA3, RPL13A, RTP4, SAMD9L, SELENBP1, SENP8, SETX, SFMBT2,
SFXN4, SGMS2, SGO1, SKA3, SLC30A4, SNORA19, SNORA2B, SNORA2C, SNORA41, SNORD1B, SNORD35A, SNORD38A, SNORD47, SNORD52, SNORD53, SNORD58B, SNORD87, SNORD96A, SP140, SPAG5, SPC25, SPINK8, SPO11, SRGN, STEAP1,
STRN3, SULT1E1, SUMO1, SYNE2, TENT5A, TENT5D, THOC2, TLK2, TLR3, TMEM132C, TMEM71, TOP1, TRIM14, TRIM25, TRIM59, TSPAN1, TSTD3P, TUT4, UBE2L6, UGCG, USP11, USP18, USP37, VAT1, XAF1,
ZBED3, ZBTB8B, ZFYVE16, ZFYVE9
